Gene set: Sarcosine
Species: Homo sapiens
Database: Enrichr library LINCS L1000 Chem Pert Consensus Sigs
Set type: genes differentially expressed after treatment with a drug or compound
Resource: https://maayanlab.cloud/sigcom-lincs/#/Download

Up-regulated or higher (249):
SOX9, DACT1, CXCL14, PAF1, FBL, DKC1, CCNF, MTCL1, LY6E, SUPV3L1, ACSL4, ZFPM2, SHCBP1, FRZB, NID1, GATM, BCAT1, GAS2, RAPGEF5, ARG1, HELLS, GPRC5B, PFAS, LOXL2, GABRE,
DLK1, GSTM3, SGCE, GCH1, CRABP1, GJA1, CYTL1, TYMS, AKAP12, CDH2, CXCL12, GALNT6, MECOM, GRP, CEACAM5, TENT4A, CXCL1, NAV3, MRPL20, FXYD6, CALML5, PLK1, NPTX2, PRG2, TCEAL2,
COLEC11, CLC, CDK11A, HNRNPD, PIK3CD, RGS3, VCAM1, PLAC8, XAF1, COL1A2, LRRC17, ZDHHC13, HNRNPM, ADGRG2, CD40, HMGA1, TRMT5, CTSG, RND3, BEX1, FZD10, CXCL3, RGS5, SCGB1D2, HNMT,
AURKB, HAUS7, PRSS3, PGF, TARDBP, HMGN5, SLC39A14, RTN2, UBE2C, PLAGL1, ACAT2, ITPRID2, RBP1, FAT4, ARNT2, AGTR1, EXOSC10, FBXW12, DFFA, AKR7A3, PXDN, FST, MCM2, SMC1A, FABP4,
IRAK3, RET, EREG, FMO1, IKZF1, AKR7A2, TMEM176B, COL5A2, FGFR1, KAZN, STK10, CCND2, BICC1, HYOU1, NFASC, IFRD2, KRT23, CCT5, RECK, MGAM, TLE4, PNN, CA2, RGS4, CD36,
OXTR, PRTN3, PLPBP, FANCG, RNASE3, CRP, DACH1, RPIA, PLS3, PLCXD1, KIF15, CXCL11, PTX3, PDZD2, CFH, TSPAN8, AMPH, COL3A1, MGLL, ANXA10, BDNF, LIMCH1, CYP26B1, MEST, SLC6A3,
FSTL1, MRTO4, SCGB2A2, PUF60, PLEKHM1, SRPX, ARHGEF40, MUC5AC, GNAI1, CALML3, LOX, CHEK1, RPS4Y1, DOK5, NEIL3, DKK3, AOX1, RGL1, PFKFB3, LGALS4, CXCL9, IL13RA2, HSD17B2, HAL, GAREM1,
NOLC1, PPIF, AZU1, MSN, MPO, SCG2, NSG1, MRPS28, ADAM19, RNASE2, MTHFD1, DPYD, CACNA2D2, STAR, MARCKS, SHB, LYPD1, PRR11, STAB1, SPAG5, ANK2, GOLGA8A, ARHGAP29, SMARCA1, ELANE,
ARMCX2, INAVA, ZNF160, CDC7, VPS72, SPDL1, PDGFRA, CEACAM6, ORC6, TLR4, CXCL10, SNX7, KIF18B, PEG10, MAB21L1, VNN1, MS4A3, FBXO21, GBP1, PDGFD, CENPE, COL2A1, BGN, SRM, CDC20,
HNRNPAB, TMEM176A, SUV39H1, AKR1B10, MMP2, C7, CHAC1, CXCL2, ASCL1, SDC1, ADGRL2, DNAJA3, MFAP2, EIF5A, POLR3G, PCNA, KHDRBS3, MEIS2, DDR2, TRPC1, DNMT3A, PNMA2, GGH, GSTA1

Down-regulated or lower (245):
ABAT ACKR1 ADAMTS1 ADPRM ADRB2 AGR2 AHI1 AKAP7 ALDH5A1 AMACR APLP2 APOD APOLD1 AQP3 AREG ARHGEF3 ARL6IP5 ATP6V0E2 ATP6V1D BAD BAG2 BCR BIK BTG2 C2CD2
C3 CAPG CCL18 CD2 CD3D CD52 CD7 CD9 CDK19 CDS1 CEP70 CHN1 CHPT1 CIB1 CKB CLDN3 CLDN4 CLDN7 CLDN8 CLIC3 COBL COG5 COG7 COL15A1 COQ8A
CRIP1 CRYAB CRYL1 CSGALNACT1 CSTA CTSH CTSZ CYP1B1 DEPTOR DES DHRS7 DHTKD1 DNAJB2 DNAJB9 DRC9 DSP EAPP ECI2 EHF EML3 EMP1 ENO2 EPHA4 ERMP1 ESRP1
EYA2 FAM8A1 FIS1 FLNA FUCA1 GALNT12 GCLC GDE1 GDF15 GLUL GNPTAB GPER1 GREB1 GRIA2 GSN GUCY1A1 HACD1 HLA-DMB HOXB13 HTATIP2 IGFBP6 IL27RA IRF6 ITGA6 JUNB
KLF9 KLHL24 KLK2 KRT13 KRT17 KRT18 KRT5 KRT6A KRT6B KYNU LAMC2 LEF1 LGALS3 LITAF LPXN LRRC23 LTBP3 MAL MAMLD1 MAOA MAP2K6 MAP3K5 MAP7 MAPKAPK5 METRN
MICAL2 MITF MLXIP MMP12 MMP7 MOCOS MRPL40 MSMB MT1M MXRA7 MYO5C NDRG2 NELL2 NEU1 NFKBIA NKX3-1 NME4 NPY NUPR1 PALLD PCP4 PDCD4 PDE8B PDK4 PERP
PEX11A PHLDA2 PHYH PLPP1 PLTP PPL PPM1H PPP3CA PRAME PRKCB PRKCH QPCT R3HDM4 RAD51C RAMP1 RARRES1 REL RELB RETREG1 RGCC RGS10 RGS2 RHOB RHOC RRAS
S100A10 S100A2 SAT1 SC5D SDC2 SEC14L2 SELL SERINC5 SERPINA1 SERPINA3 SERPINB6 SERPINF1 SESN1 SFN SFRP4 SGPP1 SH3GLB2 SIAH2 SINHCAF SIRT3 SLC19A2 SLC1A1 SLC1A3 SLC1A4 SLC26A2
SLC2A3 SLC44A4 SLC9D1 SNAP25 SORBS1 SORBS2 SPOCK2 SPON1 SPON2 ST14 ST3GAL5 STAP2 STC1 STK26 SVIL TACSTD2 TAOK3 TARBP1 TFDP2 TGFBR2 TGFBR3 TGM2 TM7SF2 TMPRSS2 TNC
TNNC1 TPD52L1 TPPP3 TPSAB1 TPSB2 TRPM4 TSC22D1 TSC22D3 TSPAN1 TSPAN13 TSPYL1 TSPYL4 TWF1 TXNIP VAMP8 WFDC2 YBX3 ZBTB16 ZMAT3 ZNF277
